Gene list: Bacille Calmette-Guérin Vaccination Elicits GSE124217 1
Species: Homo sapiens
Database: Enrichr library RNAseq Automatic GEO Signatures Human
Study: GSE124217
Set type: genes differentially expressed between conditions of a GEO RNA-seq study

Up-regulated or higher (250):
ABC7-42404400C24.1, AC011515.2, ACOD1, ACSBG1, ADAM22, ADAMTS2, ADAMTSL3, ALPK1, ALS2, ANKRD1, AP000769.1, APOBEC3A, ASTN2, AXL, BAZ1A, BAZ2B, BCL2L14, BCLAF3, BLOC1S6, BLTP3A, C1GALT1, C1S, C5orf58, C6orf141, CCDC144CP,
CCDC50, CCL18, CD163, CD2AP, CD38, CD80, CFB, CFH, CHD9, CLNK, CLU, CMPK2, CNTLN, CREG1, CSF2RB, CTD-2026D20.3, CXCL10, CXCL13, CYP17A1, DBF4B, DDX10P1, DDX60, DDX60L, DMXL2, DSE,
EDN1, EIF2AK2, ELOVL7, ENPP2, EPHB2, ERMN, EVI5, FAM20A, FAM228B, FAM241A, FAS, FBXL2, FFAR2, FGD2, FILIP1L, FLCN, FMNL2, FNIP2, FRK, FRMD5, FSIP2, GBP1P1, GMFB, GNB4, GOLGA4,
GOLM1, GPD2, GPR155, GRAMD4P3, GRIN3A, GUF1, GYG2P1, HDX, HERC5, HERC6, HESX1, HMGB1P3, IFI44, IFI44L, IFIH1, IFIT1, IFIT2, IFIT3, IFIT5, IGHEP2, IL18, INTU, ITGB8, JAK2, KCTD12,
KPNA5, KRT18P5, LAD1, LAMA3, LGALS17A, LILRA4, LRP12, LRRC37A3, LSM12P1, MAB21L3, MAP3K12, MAP3K13, MARCHF1, MATN2, MBD5, MCOLN2, MDK, MIER2, MIPOL1, MNDA, MOB1B, MORC4, MS4A14, MS4A4A, MS4A6A,
N4BP2L2, NABP1, NBN, NCOA7, NEDD4, NEURL3, NEXN, NFAT5, NIPAL4, NMI, NPFFR1, NR1H3, NSUN7, NT5C3A, NTAN1P2, ODF2L, OPHN1, ORC4, OSBPL1A, PARP14, PARP15, PARP9, PCDH11X, PDSS1, PEAK1,
PGAP1, PGM5P2, PHTF1, PI4K2B, PIK3C3, PIWIL4, PLD1, PNPT1, POC1B-GALNT4, POLN, PPM1K, PPP1R21, PRLR, PTBP2, PTPN2, PTPRF, RAPGEF2, RASGRP3, RHEX, RIGI, RNF217, RP1-228H13.2, RP11-124L9.1, RP11-1264N5.1, RP11-16E23.4,
RP11-458D21.5, RP11-511P7.4, RP3-403A15.5, RPAP2, RPL5P4, RSAD2, RTP4, RUFY3, SAMD4B, SAMD9, SAMD9L, SAMTOR, SBF2, SCIN, SCRN3, SDS, SEC14L1P1, SEC24A, SEPTIN14, SEPTIN4, SFT2D2, SHOC1, SIGLEC1, SLC30A4, SLC39A8,
SLCO5A1, SLFN12, SLFN12L, SMCHD1, SNN, SNX10, SP100, SPARC, SPATS2L, SPTLC3, SRGAP2B, STAG1, STX17, TBC1D9, TBCEL, TBK1, TCF4, TCTN1, TENT5A, TGM1, TLR7, TMED8, TMEM161B, TMEM212, TMEM255A,
TMEM45A, TNFAIP6, TNFSF10, TNFSF13B, TTN, TUBA8, UGCG, UPF3B, USP18, USP32P2, UTRN, VCAM1, VPS13B, WDFY1, WNT2B, XAF1, XRN1, ZC3H12C, ZNF16, ZNF292, ZNF365, ZNF471, ZNF532, ZNF589, ZNF621

Down-regulated or lower (250):
AAAS, ABHD15, AC002398.9, ACAD8, ACTR5, ADK, AHNAK, AHRR, ALKBH2, ALKBH7, AMIGO1, AMMECR1L, ANKRD39, AP3M2, APMAP, ARHGDIB, ATG101, ATRAID, AURKA, BCAS1, BCL2L2-PABPN1, BORCS5, BRD8, C12orf57, C19orf53,
C22orf42, CAMKK1, CASP6, CASS4, CAT, CBX7, CBY1, CCDC71, CCL1, CCL13, CCL20, CCL24, CCNY, CCT3, CD27, CD276, CD5, CDA, CDK2AP2, CIPC, CLEC5A, CNPY3, COMMD7, COQ4, CPSF1,
CSF1, CSF2, CTPS1, CXCR4, CYTH3, DACT1, DAP, DCSTAMP, DGCR6L, DHRS3, DNAAF5, DNAJA4, DNAJB1, DNPH1, DPEP2, E4F1, ECM1, EEF1D, EEF1G, EEPD1, EHMT2, EIF3D, EIF3G, ELOB, ENPP5,
ERGIC3, FAHD2B, FARS2, FCAR, FDX2, FGFBP2, FOS, FUCA1, GAMT, GDF15, GDPD3, GMPR2, GPR68, GRK6, GTF2IP4, H4C3, HADH, HCAR2, HCAR3, HCST, HDAC1, HDAC5, HPCAL1, HPCAL4, HSPA1L,
IDH3B, IER3, IL16, IL23A, IP6K2, IPO4, ITM2A, JPT2, KCNAB2, KCTD2, KLHDC3, KLRC4-KLRK1, LCK, LMNA, LTB4R, LTF, MAD1L1, MAP4K1, MAPK13, MATK, MGAT5, MMP10, MMP9, MOAP1, MOB3A,
MON1A, MRPL37, MRPS18B, MYOM2, NAALADL1, NCBP2AS2, NDUFB10, NDUFB7, NDUFS8, NEDD9, NEK6, NFRKB, NFYC, NIF3L1, NME3, NR4A2, NSMCE1, NUBP1, NUSAP1, OCSTAMP, OR52K3P, ORAI3, PABPC1, PAF1, PCYOX1L,
PEX6, PFDN6, PHB2, PIGU, PINK1, PINX1, PITPNC1, PITPNM2, PLAT, PNMA3, POLR2J4, POLR2L, PPCDC, PPM1M, PPOX, PPT1, PRDX2, PSMG3, PTP4A3, PWP2, QDPR, QTRT1, R3HCC1, RAB33A, RAB3D,
RACGAP1, RFLNB, RGS14, RIDA, RNF144A, RP11-1035H13.3, RP11-313P13.4, RP11-465B22.3, RPL3, RPP21, RPP25L, RPS3, RPS3AP6, RPS6KA1, S100A12, S100A4, SEL1L3, SERPINB2, SH2D3C, SH3BGRL3, SIRPG, SLC26A6, SLC2A13, SLC43A1, SNRPN,
SNX17, SPATA20, SPINT1, SPRY2, SRD5A3, SSH1, ST14, STAB1, STAC, STRADB, STUB1, STX10, STYXL1, SWI5, TBCC, TBXAS1, TGM3, THAP11, TIE1, TM9SF1, TMEM218, TMEM71, TMEM8B, TNFSF14, TNFSF15,
TOP6BL, TRAV21, TRAV8-6, TRBV20-1, TRUB2, TSC22D3, TUBA4A, TUFM, TYW2, UBQLN4, UNC45A, UNG, UPP1, USE1, WDR83OS, XCL1, XCL2, XYLT1, ZNF274, ZNF34, ZNF514, ZNF526, ZNF689, ZNF691, ZRANB1
